Set: LJP006 HME1 3H-GDC-0941-10
Species: Homo sapiens
Database: Enrichr library LINCS L1000 Chem Pert
Set type: genes differentially expressed after treatment with a drug or compound
Resource: https://clue.io/

Up-regulated or higher (68):
ACTA2, ANK3, ANXA1, ARID5B, ATF3, BBOX1, CCL2, CDC42BPA, CDK14, CEP57, CFI, CHI3L1, CHI3L2, CRYAB, CYP1B1, DEPP1, EGFR, EGR1, EIF2S3, FCN1, FGR, FOSB, FXYD2, GABRP, GLS,
GPM6B, HBB, ICAM3, IFI6, ITM2A, KLF6, KRT17, LPL, LTF, MET, MMP7, MPO, MSRA, NDP, NEAT1, NES, NFATC3, NFKBIA, NPR3, NUPR1, PDZD2, PEG10, PLPP3, PROM1, PRSS21,
PSPH, PTGES, PTN, RGS2, SERPINA3, SHANK2, SOX9, SPP1, STC2, TCAF1, TM4SF1, TREM1, TSC22D3, TUBB6, TXNIP, UBE2E3, VCAN, ZNF277

Down-regulated or lower (59):
- ALDH3A1 (aldehyde dehydrogenase 3 family member A1)
- ASPH (aspartate beta-hydroxylase)
- CAB39 (calcium binding protein 39)
- CALM3 (calmodulin 3)
- CCND1 (cyclin D1)
- CCNE2 (cyclin E2)
- CD200 (CD200 molecule)
- CDC25A (cell division cycle 25A)
- CDK5R1 (cyclin dependent kinase 5 regulatory subunit 1)
- CEACAM5 (CEA cell adhesion molecule 5)
- CEMIP2 (cell migration inducing hyaluronidase 2)
- CES1 (carboxylesterase 1)
- COL4A5 (collagen type IV alpha 5 chain)
- COL4A6 (collagen type IV alpha 6 chain)
- CRIP1 (cysteine rich protein 1)
- CXCL11 (C-X-C motif chemokine ligand 11)
- CXCL9 (C-X-C motif chemokine ligand 9)
- DUSP4 (dual specificity phosphatase 4)
- EPHX1 (epoxide hydrolase 1)
- ETS2 (ETS proto-oncogene 2, transcription factor)
- FASTKD5 (FASTK mitochondrial RNA regulator 5)
- GAD1 (glutamate decarboxylase 1)
- HEY1 (hes related family bHLH transcription factor with YRPW motif 1)
- HHEX (hematopoietically expressed homeobox)
- IL1B (interleukin 1 beta)
- INSM1 (INSM transcriptional repressor 1)
- IRF8 (interferon regulatory factor 8)
- JMJD6 (jumonji domain containing 6, arginine demethylase and lysine hydroxylase)
- KRT13 (keratin 13)
- LAMP5 (lysosome associated membrane protein 5)
- LRP4 (LDL receptor related protein 4)
- MALL (mal, T cell differentiation protein like)
- MAP7 (microtubule associated protein 7)
- MAT2A (methionine adenosyltransferase 2A)
- MS4A6A (membrane spanning 4-domains A6A)
- MYC (MYC proto-oncogene, bHLH transcription factor)
- NOP56 (NOP56 ribonucleoprotein)
- NXT1 (nuclear transport factor 2 like export factor 1)
- PHLDA2 (pleckstrin homology like domain family A member 2)
- PI3 (peptidase inhibitor 3)
- PNMA1 (PNMA family member 1)
- PNP (purine nucleoside phosphorylase)
- POLR1C (RNA polymerase I and III subunit C)
- PPIF (peptidylprolyl isomerase F)
- RRS1 (regulator of ribosome synthesis 1)
- S100A7 (S100 calcium binding protein A7)
- SAMHD1 (SAM and HD domain containing deoxynucleoside triphosphate triphosphohydrolase 1)
- SERPINB2 (serpin family B member 2)
- SINHCAF (SIN3-HDAC complex associated factor)
- SLC20A1 (solute carrier family 20 member 1)
- SOX11 (SRY-box transcription factor 11)
- SPINK5 (serine peptidase inhibitor Kazal type 5)
- SPRR2B (small proline rich protein 2B)
- TFF1 (trefoil factor 1)
- THBD (thrombomodulin)
- TMEM158 (transmembrane protein 158)
- TSKU (tsukushi, small leucine rich proteoglycan)
- UGDH (UDP-glucose 6-dehydrogenase)
- ZBED2 (zinc finger BED-type containing 2)
